Down-regulated Proteins In Striatum Of HD Q175 Mice PMID26900923
Mus musculus, Enrichr library HDSigDB Mouse 2021

Study: PMID:26900923
Set type: gene signatures collected for Huntington's disease research
Resource: https://www.hdinhd.org/

Genes (415):
Exog, Trim9, Rgs7bp, Lrrtm3, Ntng2, Sec14l1, Hecw2, Camkk1, Ccdc97, Sema4a, Map1lc3a, Sorcs1, Csnk2a2, Tmod1, Hnrnpll, Strn, Camk2b, Th, Kcnn2, Bag5, Kalrn, Nlgn1, Cx3cl1, Ngef, Cox6b1,
Npl, Acvr1c, Acy1, Fam163b, Ankrd34a, Grm5, Serinc3, Grm2, Dnpep, Cdkl5, Lrrc7, Pacsin1, Nptn, Cbr3, Carmil2, Ccm2, Cracdl, Trim46, Ddc, Sorcs3, Yod1, Ppp1r9a, Grm1, Dgkh, Pdia6,
Ap2a1, Cnst, Alkbh7, Jph4, Cpne5, Kcnh1, Slmap, Camk4, Ankrd63, Psd, Agfg2, Ppp1ca, Ckb, Mta2, Tex10, Ppp2r2a, Phf14, Clu, Rps6ka4, Ppp1r1b, Mlf2, Elmod1, Ttc9, Dnaja3, Gch1,
Ret, Tbc1d8, Ptk2b, Chrm4, Necab2, Hpca, Myo5a, Prrt3, Nhsl2, Nlrx1, Phactr1, Pars2, Chchd4, Gria3, Cox5a, Rasd2, Hibadh, Tmem132a, Cyld, Esd, Dlg4, Ptpn5, Rgs12, Dab2ip, Arg2,
Bcl11b, Bcs1l, Penk, Ireb2, Ajm1, Kcnip2, Gfra1, Smap1, Htt, Grik2, Ppp1r14c, Pitpnm2, Cttnbp2, Nexn, Hddc3, Cacnb2, Pdp1, Prkce, Grik5, Cyfip2, Trank1, Ppp2ca, Kcnb1, Sh3rf2, Ubxn6,
Ppp1r10, Ubqln4, Rims3, Yrdc, Me2, Lrtm2, Chat, Cntnap3, Ndufaf4, Ablim2, Prmt8, Pde1b, Syt2, Kctd16, Rabep2, Kcnd2, Dlgap2, Foxp1, Rab28, Zfp957, Plcb1, Acly, Icam5, Fbxl16, Dbn1,
Lmtk2, Ogdh, Sorcs2, Ptprs, Csmd1, Map3k10, Myo18a, Kif17, Tbc1d4, Shank3, Dmtn, Pla2g6, Garem1, Tpd52l1, Actr3, Cacng3, Atp2b1, Pla2g7, Pgam2, Cnr1, Gpcpd1, Camkk2, Ppp1r16b, Ubtf, Nit2,
Nav3, Prkch, Ncdn, Gsk3a, Arc, Megf8, Shisa7, Rem2, Pde7b, Mast3, Dock4, Akap9, Ptk2, Actn2, Ppp4c, Lactb, Plekha5, Fat3, Syngap1, Olfm2, Dgkz, Nptxr, Mink1, Guf1, Sh3glb2,
Dclk1, Inpp5j, Plxna2, Ndufaf6, Inf2, Nrn1, Opcml, Impdh1, Cndp2, Rhbdf1, Sorbs1, Arpp19, Mcts1, Ace, Dglucy, Cdk19, Itpr1, Kyat3, Capza2, Adora2a, Itpa, Osbpl8, Pde2a, Calcoco1, Tenm4,
Erlin1, Bsg, Alcam, Drd2, Homer1, Rgs9, Iqsec2, Adcy5, Eif3k, Ntrk3, Sptbn2, Dnajc10, Itpka, Kcnt1, Spata2l, Ganc, Pde10a, Plpp3, Apoe, Agap3, Ephx1, Cbr4, Dgkb, Fn3k, Map3k5,
Strip2, Erf, Brinp1, Stk32c, Pcdhgc5, Arhgap20, Gpm6b, Sbno1, Sh3bgrl3, Camkv, Gprin3, Usp15, Akt2, Cacnb1, Ryr3, Plxnd1, Pde4a, Rin1, Vps50, Rcn1, Lancl1, Taok1, Dgki, Scn4b, Stk32a,
Mmp17, Lzts3, Dock3, Slc30a3, Tdrp, Sh2d5, Cap2, Sfxn3, Mrm2, Itgb1bp1, Hmgcl, Arhgap33, Akap8l, Gle1, Actn1, Rasgrp2, Sez6, Rap1gap, Spred2, Iqgap2, Arpp21, Krit1, Ppp1r1a, Ppp1r7, Kcnj4,
Dlgap3, Osbp2, Lmo7, Arpc1a, Kcnj2, Pdxk, Camk1g, Kit, Ntm, Pltp, Nlgn3, Lrrc10b, Tmem132b, Sptb, Ppp2r1a, Frrs1l, Chtf8, Htra1, Dnaja2, Prkcb, Arhgap32, Ampd2, Cgnl1, Fscn1, Afg2a,
Dnajc9, Ano3, Dlg2, Grin1, Actr3b, Rgs8, Ptprr, Gnaz, Atp2b2, Cplx2, Ccdc134, Adgrb2, Uggt1, Ubxn2b, Spock3, Rabgef1, Crocc, Ndufa8, Agap2, Clint1, Adgrb3, Acat2, Abi1, Me3, Gsr,
Ppp2r2d, Rgs14, Rgs20, Cutc, Plpp6, Grm4, Tesc, Prr7, Fus, Sema7a, Wipf3, Klhl2, Ppp4r4, Lgals3bp, Atp2a2, Scaf1, Mcam, Lmtk3, Neto1, Nmnat3, Sowaha, Sh3bp1, Gldc, Tlnrd1, Coro7,
Synpo, Cyp46a1, Bcr, Susd2, Slc24a4, Zmynd8, C2cd2l, Naxd, Lrrc4c, Pld3, Negr1, Srr, Flrt3, Eno3, Plxna4, Gnal, Abi2, Cdh4, Bag4, Jph3, Ddi2, Zfyve28, Them6, Kctd1, Agpat1,
Mto1, Senp3, Cacna1e, Baiap2, Hpx, Trerf1, Klhdc7a, Ptcd1, Anks1b, Cacna2d3, Dguok, Acap2, Selenom, Por, Olfm1
